3-aminobenzamide
Homo sapiens, DSigDB

Evidence: expression signature from Connectivity Map microarrays

Up in MCF7 cells (3):
- CYP1B1 (cytochrome P450 family 1 subfamily B member 1)
- GDF15 (growth differentiation factor 15)
- CYP1A1 (cytochrome P450 family 1 subfamily A member 1)
